# Nfkbiz KO mouse GSE43075 sample 2529

Organism: Mus musculus
Source: Enrichr library Gene Perturbations from GEO
Set type: genes differentially expressed after knockdown, knockout, mutation or overexpression of the named gene
Resource: http://www.ncbi.nlm.nih.gov/geo/

Up-regulated or higher (323):
9930111J21Rik2, Abcc5, Abr, Acaca, Acod1, Acp5, Acsl1, Adgb, Adgre5, Agtrap, AI607873, Ak1, Akr1b1, Aldh2, Alox15, Ampd3, Anpep, Aph1c, Apobec1, Apobec3, App, Arrb2, Atox1, Atp13a2, Atp1a3,
Atp5mc2, Atxn10, AW112010, Axl, B2m, Babam2, Bhlhe41, Bst2, C1qc, C1rb, C4b, Cacna1a, Calcrl, Capg, Cav1, Cav2, Ccl5, Cd180, Cd1d1, Cd24a, Cd300a, Cd300ld5, Cd48, Cd52, Cd68,
Cd74, Cd82, Cebpa, Cfb, Chi3l1, Cited2, Clcn7, Clec12a, Clec4e, Clec7a, Cln6, Cndp2, Colec12, Creg1, Csf3r, Ctsc, Ctsd, Ctsz, Cyb5a, Cyba, Cybb, Cyp11a1, Dapk1, Ddhd1, Dhx58,
Dock8, Ecm1, Eef1a1, Ephx1, Ephx2, Esyt1, Evl, Fabp4, Fabp7, Fads1, Fam234a, Fcgr1, Fcgr4, Gaa, Gata6, Gbp11, Gbp2, Gdpd1, Glmp, Gm10653, Gm12250, Gm5424, Gm5431, Gns, Got1,
Gpnmb, Gpr84, Grina, Grn, Gsap, Gsta3, Gstm1, Gstp1, Gyg1, H2-Ab1, H2-DMa, H2-K1, H2-L, H2-M2, H2-Q5, H2-Q6, H2-Q7, H2-Q8, H2-T22, H2-T24, H3c10, H3c11, H3c14, H3c2, H3c3,
H3c6, H3c8, H6pd, Hck, Herc6, Hexb, Hgsnat, Hp, Hpse, Hsp90ab1, Hsp90b1, Hspa5, Htra1, Idh3g, Ifi203, Ifi205, Ifi209, Ifi211, Ifi213, Ifi27l2a, Ifi44, Ifih1, Ifit1, Ifit3, Ifitm3,
Igf1, Igfbp7, Iigp1c, Iqgap2, Irf1, Irf2, Irf7, Irgm1, Isoc1, Itga4, Itga6, Itgal, Itgb2, Itgb5, Itm2b, Jag1, Jam2, Krtcap2, Kxd1, Lacc1, Laptm4a, Ldlrad3, Lgals3bp, Lgals9, Lhfpl2,
Lipa, Lpcat2, Ltbp1, Ly6a, Ly6e, Ly6i, Ly86, Ly9, Lyst, Lyz2, Maged1, Man2a1, Mapkapk2, Marco, Mcemp1, Mfsd12, Mir223, Mir692-1, Mir703, Mmp13, Mocs1, Mov10, Mpeg1, Ms4a6c, Msrb1,
Myl12b, Myo1f, Nadk, Naglu, Naip1, Naip2, Naip5, Naip7, Ndufs7, Neo1, Ninj1, Npc2, Npl, Nrp2, Nuak1, Oas1a, Oas2, Oas3, Oasl1, Oasl2, Olr1, Oxa1l, Pabpc1, Parp12, Pde2a,
Pde7b, Pla2g7, Pld4, Plod3, Pnp, Pnp2, Prdx1, Prg4, Prkcb, Prss35, Psme2, Psme2b, Ptafr, Rack1, Rigi, Rnaset2a, Rnf128, Rnf213, Rpl10, Rpl18a, Rpl19, Rpl32l, Rpl34-ps1, Rpl36, Rpl39,
Rplp1, Rps12, Rps18, Rps2, Rps20, Rps28, Rps5, Rps6, Rsad2, Rtn3, Rtp4, Scarb1, Scarna17, Sdhb, Sel1l3, Sema4d, Sla, Serpine1, Sfrp2, Shisa5, Siglec1, Slc16a10, Slc25a37, Slc38a6, Slc44a2,
Slc6a9, Slc7a8, Slfn1, Slfn4, Smpdl3a, Smpdl3b, Snora52, Snord104, Snord57, Sort1, Sp100, Sparc, Stat1, Stat2, STXBP3A, Tap1, Tapbp, Tbc1d23, Me1, Tcirg1, Tecr, Tent5c, Tgfb2, Tgfbr1, Tgm2,
Timd4, Timp2, Tmem50b, Tmem86a, Tnfrsf1b, Tor3a, Trafd1, Trim30a, Trim30d, Trmt112, Trp53inp1, Tspo, Ttyh2, Txn1, Tyrobp, Uba52, Ucp2, Usp18, Vamp8, Vsig4, Zbp1, Zfp706, Znfx1

Down-regulated or lower (277):
5031439G07Rik, Abca1, Acp3, Actg1, Adam8, Adam9, Adgre1, Adipor2, Afg3l2, Alas1, Alcam, Aldh1a2, Alox5, Antxr2, Anxa1, Anxa2, Aoah, Ap2b1, Ap2m1, Apoe, Por, Arg1, Arih1, Arl1, Arpc3,
Arpc5, Arrb1, Asah1, Atf3, Atp1a1, Atp5mc1, Atp6ap1, Atp6v0a1, Atp6v1b2, Atraid, Basp1, Bcl2a1a, Bcl2a1c, Bcl2a1d, Bin2, Bnip3, Bnip3l, Btg1, C3, C3ar1, Calm2, Capza1, Casp8, Ccl17, Ccl2,
Ccl22, Ccl24, Ccl3, Ccl6, Ccl9, Ccr7, Cd164, Cd274, Cd53, Cd83, Cdkn1a, Cers2, Cfh, Cfp, Cish, Cldn25, Clec4a1, Clec4a3, Cltc, Cnn2, Coro1a, Crip1, Crtc3, Csf2rb2, Cstdc4,
Ctsl, Cxcl13, Cxcl2, Cxcl3, Cyrib, Cytip, Dab2, Dubr, Dusp1, Ednrb, Efhd2, Egln3, Ehd1, Eif4ebp1, Emb, Emilin2, Emp1, Eno1b, Eps8, Ero1a, Ets2, F13a1, F7, Fam177a, Fcgr2b,
Fcgr3, Fhl3, Fkbp1a, Flna, Fndc3a, Fpr1, Fscn1, Fyb1, Gadd45b, Gas7, Gask1b, Gm6981, Gnai2, Gnb1, Gpi1, Gsn, H3f5, H4c4, Hal, Hcar2, Hilpda, Hmga1b, Cpd, Ier3, Ifitm1,
Ifitm2, Ifnar1, Igf1r, Il1a, Il1b, Il1rn, Il4ra, Il6st, Il7r, Iqgap1, Irak3, Itga1, Itgam, Itgax, Itprid2, Ldha, Ldlr, Lfng, Lgals1, Lgals3, Lilrb4a, Lilrb4b, Litaf, Lpar6, Lpl,
Lpp, Lrp1, Lrrc58, Lsm12, Lsp1, Mdh2, Mfsd1, Milr1, Mmp12, Mmp14, Mmp19, Mmp8, Ms4a8a, Msr1, Mt1, Mt2, Myl6, Myo1e, Myo1g, Naaa, Ncf4, Ndrg1, Nek6, Nfkb1, Nfkbia,
Niban2, Notch1, Npepps, Nr4a3, Nxpe5, Osbpl8, Osm, P4ha1, P4hb, Pdpn, Peds1, Pf4, Pfkfb3, Pgam1, Pgk1, Picalm, Pik3ap1, Pim1, Pitpna, Pla2g4a, Plaur, Plbd1, Plod1, Plp2, Plxdc2,
Ppbp, Ppp2ca, Prelid1, Prep, Cap1, Ptgs1, Ptgs2, Pvr, Pmp22, Rab35, Ramp3, Rbms1, Rbpj, Rel, Rfk, Rgl1, Rhoa, Cck, Rny3, Rpl18, S100a10, S100a11, S100a6, Sdc4, Sdcbp,
Selp, Serpinb2, Spp1, Slc16a3, Slc2a1, Slc31a2, Slc38a2, Slc66a3, Slc6a12, Slc7a11, Slc7a2, Smox, Socs2, Socs3, Spint1, Srgn, Srp54c, Srrm2, Ssr1, St8sia4, Stap1, Stat3, Stat4, Stk24, Susd6,
Tagln2, Tfec, Tgfbi, Thbs1, Tlr4, Tmed1, Tmem123, Tmem184c, Tmem243, Tnfrsf9, Tnfsf14, Tpi1, Tpm4, Trf, Txnip, Uba1, Ube2z, Uck2, Upp1, Vcan, Vdr, Vim, Wdr1, Wfdc17, Xbp1,
Zdhhc5, Zfp36l1

Study: GSE43075
